# CHEK2

Organism: Homo sapiens
Source: Harmonizome dataset CM4AI KOLF21J CRISPRi Gene Perturbation Atlas
Set type: gene perturbation
Association: gene-gene perturbation associations by differential expression of gene A following perturbation of gene B
Measurement: gene expression by RNA-seq

checkpoint kinase 2. In response to DNA damage and replication blocks, cell cycle progression is halted through the control of critical cell cycle regulators. The protein encoded by this gene is a cell cycle checkpoint regulator and putative tumor suppressor. It contains a forkhead-associated protein interaction domain essential for activation in response to DNA damage and is rapidly phosphorylated in response to replication blocks and DNA damage. When activated, the encoded protein is known to inhibit CDC25C phosphatase, preventing entry into mitosis, and has been shown to stabilize the tumor suppressor protein p53, leading to cell cycle arrest in G1. In addition, this protein interacts with and phosphorylates BRCA1, allowing BRCA1 to restore survival after DNA damage. Mutations in this gene have been linked with Li-Fraumeni syndrome, a highly penetrant familial cancer phenotype usually associated with inherited mutations in TP53. Also, mutations in this gene are thought to confer a predisposition to sarcomas, breast cancer, and brain tumors. This nuclear protein is a member of the CDS1 subfamily of serine/threonine protein kinases. Several transcript variants encoding different isoforms have been found for this gene. [provided by RefSeq, Apr 2012] (NCBI Entrez Gene Database, 11200)

Increased expression (178):
TSPAN32, PXT1, ELOVL3, FGF16, CD300LF, OXER1, RP1, SH2D7, KLK14, ASB4, TTC9B, LRRC32, TGM4, F2, TPBGL, XKR3, CFAP119, HMGCLL1, GRIA2, SPMIP11, MEP1A, ADGRE3, MAP3K7CL, TRIM15, MYO7B,
SOX1, KLRC1, FAM90A26, CD274, AGTR1, DNASE1L2, C3orf22, SPRR1B, GABRA6, SLC30A2, ESX1, FAM90A1, PAX6, PAX3, PDE7B, GJB1, NCF1, NYAP2, SOX14, UGT1A9, SOX18, GPHB5, KLF14, CEACAM8, PDC,
POM121L2, FGFBP1, TAS2R60, ROPN1B, C3AR1, OTOS, STING1, ANGPTL8, TMEM275, LOC112694756, PLAAT2, H2AC1, THSD8, CIMIP4, TMPRSS3, OR1C1, RDH8, C5orf52, CFAP99, IL31RA, MYH13, SBSN, OR2D3, ACE2, PRG4,
SOAT2, LTB, ZG16B, RNF183, GATA5, ZNF705A, TSPAN1, HSPA6, LOC122455340, KHDC3L, GOLGA8N, SCGB1D4, CBX8, OAZ3, DEFB107B, KLHL6, RSPH10B2, CLDN34, SUPT20HL1, KRT3, CLEC7A, ERMN, KRT15, BCL2A1, TCF21,
OR1B1, PRR23A, P2RX6, P2RX2, ZNF831, SMPD1, KCNA2, SERPINB5, SLA, RBBP8NL, SMARCC2, PRSS33, DLX3, GFRAL, TF, PDK4, AICDA, ABCB1, ZC3H11D, PRSS57, C11orf16, ZPLD1, KIAA1755, TMEM45B, TMPRSS15,
DLL4, IL37, NMUR2, CACNG3, ANGPTL5, MMP13, KCNK15, IL33, TCN1, TTC36, PITX2, MAPK11, STMND1, PMCH, ASCL5, ASCL1, CLCA4, RPS6KA1, PANO1, WFDC10A, KCNE1, SNPH, FANCA, ASB8, NAAA,
FADS2, MARCHF6, ZDHHC11, TBC1D15, C1orf202, RAB3IL1, SAXO2, MYOCOS, IHO1, ITGB3, FOSL1, PROZ, TP53BP2, TTC22, ANGPT4, ILRUN, GTF2IRD2, MAP3K11, DNAJC2, WDR55, BCAR3, LRP1, ZBTB43, CNR1, SNX12,
STEEP1, ZNF385C, FER

Decreased expression (85):
- TMED6 (transmembrane p24 trafficking protein 6)
- TIMCC (TIM double twin CX3C motif chaperone)
- CHEK2 (checkpoint kinase 2)
- EDNRB (endothelin receptor type B)
- SEPTIN9 (septin 9)
- CRB1 (crumbs cell polarity complex component 1)
- TBX15 (T-box transcription factor 15)
- KIF19 (kinesin family member 19)
- PRSS21 (serine protease 21)
- ZNF467 (zinc finger protein 467)
- PITX3 (paired like homeodomain 3)
- CPB2 (carboxypeptidase B2)
- NPIPA7 (nuclear pore complex interacting protein family member A7)
- HAS1 (hyaluronan synthase 1)
- MS4A4E (membrane spanning 4-domains A4E)
- ZNF98 (zinc finger protein 98)
- DNAAF8 (dynein axonemal assembly factor 8)
- DDC (dopa decarboxylase)
- KLRF1 (killer cell lectin like receptor F1)
- PKD2L1 (polycystin 2 like 1, transient receptor potential cation channel)
- KCND3 (potassium voltage-gated channel subfamily D member 3)
- CNTN6 (contactin 6)
- STARD6 (StAR related lipid transfer domain containing 6)
- NXPE1 (neurexophilin and PC-esterase domain family member 1)
- ACOT1 (acyl-CoA thioesterase 1)
- SPDYE2B (speedy/RINGO cell cycle regulator family member E2B)
- VSTM1 (V-set and transmembrane domain containing 1)
- DGCR6 (DiGeorge syndrome critical region gene 6)
- TMEM132D (transmembrane protein 132D)
- VMO1 (vitelline membrane outer layer 1 homolog)
- TMEM255A (transmembrane protein 255A)
- SERPINA5 (serpin family A member 5)
- ZNF843 (zinc finger protein 843)
- PCDHGB1 (protocadherin gamma subfamily B, 1)
- ARHGAP8 (Rho GTPase activating protein 8)
- SYNM (synemin)
- ZDBF2 (zinc finger DBF-type containing 2)
- EDEM1 (ER degradation enhancing alpha-mannosidase like protein 1)
- TMEM278 (transmembrane protein 278)
- NPIPB2 (nuclear pore complex interacting protein family member B2)
- CNBD2 (cyclic nucleotide binding domain containing 2)
- ICAM4 (intercellular adhesion molecule 4 (Landsteiner-Wiener blood group))
- TNS1-AS1 (TNS1 antisense RNA 1)
- MEGF6 (multiple EGF like domains 6)
- EXOSC2 (exosome component 2)
- FUBP3 (far upstream element binding protein 3)
- GEMIN2 (gem nuclear organelle associated protein 2)
- NDUFV3 (NADH:ubiquinone oxidoreductase subunit V3)
- MYT1 (myelin transcription factor 1)
- GMNN (geminin DNA replication inhibitor)
- ZC3H11C (zinc finger CCCH-type containing 11C)
- SNX7 (sorting nexin 7)
- B4GALT1 (beta-1,4-galactosyltransferase 1)
- USP31 (ubiquitin specific peptidase 31)
- HTR7 (5-hydroxytryptamine receptor 7)
- DPY30 (dpy-30 histone methyltransferase complex regulatory subunit)
- ZSCAN20 (zinc finger and SCAN domain containing 20)
- CTPS1 (CTP synthase 1)
- CORO1B (coronin 1B)
- TMEM191C (transmembrane protein 191C)
- ANKRD50 (ankyrin repeat domain 50)
- NOCT (nocturnin)
- KLHL13 (kelch like family member 13)
- OR14A16 (olfactory receptor family 14 subfamily A member 16)
- TIAM1 (TIAM Rac1 associated GEF 1)
- FAM89B (family with sequence similarity 89 member B)
- SULT1C2 (sulfotransferase family 1C member 2)
- RTTN (rotatin)
- MINAR1 (membrane integral NOTCH2 associated receptor 1)
- ORC2 (origin recognition complex subunit 2)
- LMO1 (LIM domain only 1)
- SPATA16 (spermatogenesis associated 16)
- MRPL47 (mitochondrial ribosomal protein L47)
- RNH1 (ribonuclease/angiogenin inhibitor 1)
- EPB41 (erythrocyte membrane protein band 4.1)
- MAP4K3 (mitogen-activated protein kinase kinase kinase kinase 3)
- MRPL19 (mitochondrial ribosomal protein L19)
- LENG8 (leukocyte receptor cluster member 8)
- NF1 (neurofibromin 1)
- MACF1 (microtubule actin crosslinking factor 1)
- TTC3 (tetratricopeptide repeat domain 3)
- TXNDC15 (thioredoxin domain containing 15)
- PIK3C2B (phosphatidylinositol-4-phosphate 3-kinase catalytic subunit type 2 beta)
- IGFBPL1 (insulin like growth factor binding protein like 1)
- GALNT10 (polypeptide N-acetylgalactosaminyltransferase 10)
